Basic predicted targets circrnas information, PMC6657977 (Table2)
Homo sapiens, Enrichr library Table Mining of CRISPR Studies

Study: PMC6657977
Set type: hits from tables of published CRISPR screens

Genes (12):
AFF1, EFNB2, GAS2, KANSL1L, KLHL3, PIK3C2A, RERE, RNF2, SLC41A3, SMG6, TMCC2, VEZF1
